Gene set: BB-83-OX58_10uM
Species: Homo sapiens
Database: Harmonizome dataset NIBR DRUG-seq U2OS MoA Box Gene Expression Profiles
Description: Dose=10uM (Novartis)
Set type: drug perturbation
Association: gene-drug perturbation associations by differential expression of gene following drug perturbation
Measurement: gene expression by RNA-seq

Increased expression (67):
SSR4, P4HB, EIF4EBP1, RPS14, COX6B1, TIMP1, SEC61A1, S100A6, FTL, MYDGF, RPS5, RABAC1, BLVRB, RPS16, MZT2A, RNASEK, RPL18A, YIF1A, SELENOM, KRT17, GSTP1, MZT2B, RPL18, S100A2, NDUFA3,
RPS15, CHPF, MYL12B, GUK1, UBA52, GAPDH, FAU, NDUFA13, PPIB, PDLIM4, TNNT1, RPS27, COPE, SCAND1, PYCR1, UQCR11, RPL15, ATOX1, SNRPD2, NF2, CCNI, ERGIC3, ROMO1, RPL28, A1BG,
IFITM3, MLF2, NDUFA11, ERI3, ITGA3, TMEM258, CNPY3, FAAP20, RPL37A, LMNA, CHLSN, PLEC, CALR, HGS, TMEM222, PSMB6, COX8A

Decreased expression (48):
- EIF2S1 (eukaryotic translation initiation factor 2 subunit alpha)
- RPS4X (ribosomal protein S4 X-linked)
- DHRS2 (dehydrogenase/reductase 2)
- RRM2 (ribonucleotide reductase regulatory subunit M2)
- NONO (non-POU domain containing octamer binding)
- ZNF740 (zinc finger protein 740)
- PTMA (prothymosin alpha)
- PSMG2 (proteasome assembly chaperone 2)
- HNRNPD (heterogeneous nuclear ribonucleoprotein D)
- MYL6 (myosin light chain 6)
- HNRNPAB (heterogeneous nuclear ribonucleoprotein A/B)
- TPM1 (tropomyosin 1)
- MTCH1 (mitochondrial carrier 1)
- PGK1 (phosphoglycerate kinase 1)
- SENP1 (SUMO specific peptidase 1)
- ID1 (inhibitor of DNA binding 1)
- ARF6 (ARF GTPase 6)
- RPS20 (ribosomal protein S20)
- DYNLL1 (dynein light chain LC8-type 1)
- NUP62 (nucleoporin 62)
- PRAME (PRAME nuclear receptor transcriptional regulator)
- SRSF9 (serine and arginine rich splicing factor 9)
- FSTL1 (follistatin like 1)
- CDK4 (cyclin dependent kinase 4)
- TACC3 (transforming acidic coiled-coil containing protein 3)
- LDHA (lactate dehydrogenase A)
- GNAS (GNAS complex locus)
- RPL23 (ribosomal protein L23)
- YBX1 (Y-box binding protein 1)
- SS18L2 (SS18 like 2)
- SFPQ (splicing factor proline and glutamine rich)
- FTSJ3 (FtsJ RNA 2'-O-methyltransferase 3)
- AURKA (aurora kinase A)
- MAGED1 (MAGE family member D1)
- RPL4 (ribosomal protein L4)
- LAPTM4B (lysosomal protein transmembrane 4 beta)
- PCLAF (PCNA clamp associated factor)
- XRCC6 (X-ray repair cross complementing 6)
- RAN (RAN, member RAS oncogene family)
- AKAP17A (A-kinase anchoring protein 17A)
- TUBB4B (tubulin beta 4B class IVb)
- NCBP2AS2 (NCBP2 antisense 2 (head to head))
- CHRAC1 (chromatin accessibility complex subunit 1)
- CBX1 (chromobox 1)
- MEPCE (methylphosphate capping enzyme)
- HSPA1A (heat shock protein family A (Hsp70) member 1A)
- ANP32B (acidic nuclear phosphoprotein 32 family member B)
- SELENOK (selenoprotein K)
